KMT5B
Homo sapiens, CM4AI KOLF21J CRISPRi Gene Perturbation Atlas, Harmonizome

Up-regulated genes (227):
AADACL4, ACAA1, ACBD3, ACER1, ACKR1, ACP6, ACY3, ADGRF4, ADH1B, AGRP, AKNAD1, ALDH3B2, AMER3, AMPD1, AQP8, ASB10, ASCL1, ASCL5, ASPM, ATP5PD, B4GALNT1, BLVRB, BPIFB1, C10orf53, C15orf40,
C17orf100, C1orf185, C3AR1, C4BPA, C7, CABP1, CADPS2, CALML5, CAMKV, CAMP, CASS4, CCDC187, CCDC195, CD28, CD8B2, CECR2, CFAP221, CFHR3, CGB2, CHI3L2, CHRDL2, CLCA1, CLDN34, CLEC6A, CMTM5,
COIL, CPHXL, CPHXL2, CPNE6, CSAG2, CTSD, CXCR6, CYP2D6, CYP3A43, DAW1, DEFB108B, DEFB109B, DIO3, DMP1, DNAJC24, DNASE1L2, DOK2, EGR4, ELAVL4, ENDOU, EVPLL, FAM209A, FAM228A, FATE1, FFAR4,
FGD6, FGF6, FITM1, FOXRED1, FPR1, GALP, GBP1, GFRA2, GIMAP4, GJA3, GJB5, GLIPR1L2, GLOD5, GLYATL3, GNLY, GOLGA8T, GOT2, GPC3, GPR151, GPR35, GPR6, GPR68, GPRASP3, GUCY1A2, H2AC8,
H2BC3, H4C15, HAVCR1, HEPACAM, HGFAC, HYCC2, ICAM2, IL36G, IQCF2, IRX5, ISL1, ISL2, KCNB2, KCNMB3, KHNYN, LDLRAD1, LHCGR, LHFPL2, LIMS4, LOC107986837, LRRC52, LRRC74B, LRRK2, LY86, LYPLA2,
LYZL6, MAGEA12, MAGEA2, MAGED4B, MAJIN, MBD3L3, MC5R, MMD2, MMP21, MS4A13, MYF6, MYL4, MYO7B, NMUR2, NPY1R, NUGGC, OLAH, OR1J4, OR52H1, OR56B1, OR5B2, OR7A10, OR7C1, OXGR1, P2RY13,
PCDHAC2, PCDHB6, PDIA5, PECAM1, PGAM4, PHGR1, PLAAT4, PLEKHS1, POF1B, PPP4R1, PRAP1, PRB4, PRICKLE4, PRSS41, PSTPIP2, PTGDR2, PTGIR, RGCC, RHOXF2B, RMI2, RNF151, RPL37A, RSPH10B, SCEL, SEPTIN12,
SERPINB5, SH3YL1, SIDT1, SIX6, SKOR2, SLC25A22, SLC28A2, SLC38A8, SLC44A4, SMARCC2, SMCO3, SMLR1, SNAI2, STIM1, STMN4, STX2, SULT1A4, SUPT20HL1, SYNGR4, TAS2R43, TDRD9, TGM3, TGM6, THPO, TIAM1,
TIPE2, TLR7, TM4SF5, TMEM119, TMEM163, TMEM182, TMEM67, TPBGL, TRIM15, TRIM59, TRIML1, TRPM5, TYR, UBE2B, UBL4B, ULBP1, USH1G, VAV1, VMO1, VWA5B2, WFIKKN2, WNT7B, XCR1, ZCCHC12, ZNF490,
ZNF662, ZNF831
